# Genes Up-Regulated In Expression In SA01 Vs VUB03 MPCs GSE7177

Organism: Homo sapiens
Source: Enrichr library HDSigDB Human 2021
Set type: gene signatures collected for Huntington's disease research
Resource: https://www.hdinhd.org/

Genes (38):
- NSMCE1 (NSE1 component of SMC5/6 complex)
- CTSF (cathepsin F)
- RPS26P11 (ribosomal protein S26 pseudogene 11)
- VPS72 (vacuolar protein sorting 72 homolog)
- UBA52 (ubiquitin A-52 residue ribosomal protein fusion product 1)
- RTN2 (reticulon 2)
- SOD3 (superoxide dismutase 3)
- NLGN4X (neuroligin 4 X-linked)
- TSHZ3 (teashirt zinc finger homeobox 3)
- CAT (catalase)
- EIF1AY (eukaryotic translation initiation factor 1A Y-linked)
- DPF2 (double PHD fingers 2)
- TOB1 (transducer of ERBB2, 1)
- EIF1AX (eukaryotic translation initiation factor 1A X-linked)
- PGGT1B (protein geranylgeranyltransferase type I subunit beta)
- RPS26 (ribosomal protein S26)
- DDX3Y (DEAD-box helicase 3 Y-linked)
- NLRP7 (NLR family pyrin domain containing 7)
- PKIB (cAMP-dependent protein kinase inhibitor beta)
- TSPYL5 (TSPY like 5)
- USP9Y (ubiquitin specific peptidase 9 Y-linked)
- RPS4X (ribosomal protein S4 X-linked)
- ELP5 (elongator acetyltransferase complex subunit 5)
- RBM46 (RNA binding motif protein 46)
- KDM5D (lysine demethylase 5D)
- ZNF878 (zinc finger protein 878)
- RPA1 (replication protein A1)
- CRYBB2 (crystallin beta B2)
- NLGN4Y (neuroligin 4 Y-linked)
- ATP5PO (ATP synthase peripheral stalk subunit OSCP)
- SEPTIN11 (septin 11)
- TRIM61 (tripartite motif containing 61)
- MAST4 (microtubule associated serine/threonine kinase family member 4)
- ZNF518B (zinc finger protein 518B)
- HELQ (helicase, POLQ like)
- HMG20B (high mobility group 20B)
- NLRP2 (NLR family pyrin domain containing 2)
- THSD4 (thrombospondin type 1 domain containing 4)

Study: GSE7177
